AD-42-OW73_1uM
Homo sapiens, Harmonizome dataset NIBR DRUG-seq U2OS MoA Box Gene Expression Profiles

Dose=1uM, SB 415286 targeting GSK3A, GSK3B (Novartis, 4210951)

Link: https://pubchem.ncbi.nlm.nih.gov/compound/4210951
Set type: drug perturbation
Association: gene-drug perturbation associations by differential expression of gene following drug perturbation
Measurement: gene expression by RNA-seq

Increased expression (21):
- NDUFA9 (NADH:ubiquinone oxidoreductase subunit A9)
- RPL37A (ribosomal protein L37a)
- MT1E (metallothionein 1E)
- RPS27 (ribosomal protein S27)
- COX6B1 (cytochrome c oxidase subunit 6B1)
- TMEM258 (transmembrane protein 258)
- COL28A1 (collagen type XXVIII alpha 1 chain)
- RPLP1 (ribosomal protein lateral stalk subunit P1)
- RPS15 (ribosomal protein S15)
- RPLP2 (ribosomal protein lateral stalk subunit P2)
- ROMO1 (reactive oxygen species modulator 1)
- COX8A (cytochrome c oxidase subunit 8A)
- RPL38 (ribosomal protein L38)
- RPL35A (ribosomal protein L35a)
- TMEM9 (transmembrane protein 9)
- HIGD2A (HIG1 hypoxia inducible domain family member 2A)
- PRDX5 (peroxiredoxin 5)
- TBCB (tubulin folding cofactor B)
- YIF1A (Yip1 interacting factor homolog A, membrane trafficking protein)
- RPS14 (ribosomal protein S14)
- LAMTOR1 (late endosomal/lysosomal adaptor, MAPK and MTOR activator 1)
